Silenced gene: RPUSD2
Species: Homo sapiens
Database: CM4AI KOLF21J CRISPRi Gene Perturbation Atlas, Harmonizome

Up-regulated genes (228):
ABCG5 ACOT1 ADAP2 ADAT3 ADRB2 AKR1B15 ALOXE3 ANGPTL6 ANXA10 APOA1 AQP1 AREG ARHGAP20 ARIH1 ARR3 ARSH ARSI ASGR2 ATOH8 BLTP3A BRF1 BRSK2 C12orf71 C16orf86 C17orf113
C1QL4 C1QTNF9 C2orf80 C8G C9 CA5A CATIP CCR9 CDADC1 CEACAM6 CFAP107 CHAD CHMP4B CHRNB3 CHST5 CLEC9A CNGB3 COLEC10 COXFA4 CPLX1 CPO CSRP3 CYP26A1 CYP2A6 DCAKD
DERPC DMTF1 DPYSL4 DRC11L ELAVL4 EPX ERMP1 FAIM FAM209A FAM228A FLI1 FOXG1 FOXL2 FPR1 FRK FXYD3 GH1 GHSR GIPC3 GJA5 GJB1 GJC2 GNLY GNPAT GOLGA6L7
GOLGA8K GPR151 HBA2 HES7 HIC2 HMGN5 HORMAD1 HROB HTR1B IGFL3 IL6 IMPG2 IRF8 ITPKA JAG2 JAML KCNK13 KCNK5 KCNK7 KIAA1755 KLHL10 KLK7 KRTAP5-10 LCN10 LCN15
LGALS7B LIPF LIPN LOXL4 LTB4R2 MAGIX MAL MCCD1 MDFIC2 MEIS2 MFSD6L MGAM MORN1 MORN5 MPL MRC1 MTFMT MTMR3 NCR3 NECTIN4 NHEJ1 NHLH1 NIBAN3 NMUR1 NOTCH2NLB
NOTUM NUBP2 OOSP1 OR14A16 OR2F1 OSGIN1 OTP OTUD6A OXGR1 P2RY13 PARP9 PATE1 PAX6 PCDHB6 PCYOX1L PDZRN4 PLA2G4B PLAAT5 POLR2J2 POU5F2 PP2D1 PPP5C PROKR2 PRR29 PTH1R
PTH2R PVRIG PXT1 RAD21L1 RAET1E RBP4 RFPL3 RNASEL RNF224 ROM1 RORC SCD5 SCRT2 SEC61G SELPLG SH3TC2 SHE SHISA3 SHOX2 SLC16A3 SLC1A2 SLC22A13 SLC27A3 SLC2A6 SLC30A4
SLC39A5 SLC5A8 SLC6A2 SMIM41 SNTN SNX5 SPATA22 SPATC1 SPDEF SPIN2A SPMIP10 SPMIP11 SPOCK2 SPTLC3 SRD5A2 TACR2 TAS2R1 TAS2R42 TBX15 TBX18 TGFBRAP1 THEM5 TKTL1 TLDC2 TMEM14A
TMEM39A TMPRSS13 TNFRSF1A TRA2B TTLL1 TXN2 TXNDC11 VEGFD VIT VN1R1 VSIR VWA3A WAS WDR38 WFDC10A WNT4 WNT9B ZBTB44 ZC3H11C ZNF285 ZNF474 ZNF48 ZNF488 ZNF560 ZNF616
ZNF665 ZSCAN16 ZSCAN26
